Silenced gene: RSL1D1
Species: Homo sapiens
Database: CM4AI KOLF21J CRISPRi Gene Perturbation Atlas, Harmonizome

Up-regulated genes (349):
CFP DNAH1 ATP5F1C SOX30 CARMIL3 GJD3 MECP2 ZNF843 DGKG ZP1 ARL11 CACNA1G BSPH1 SLC17A9 SHLD3 SNRPA1 ZNF726 DBT TCEAL4 MTMR11 ACOT1 RGS11 H2BC18 WNT3A B3GALNT2
SP5 VWF THPO MFAP4 CHSY1 CKMT1A MORN5 ETV3L BPGM NLRP7 SPRED2 VENTX ZAN MEI4 TMEM82 BRICD5 GLIPR1L2 MYH11 CCDC68 GALP F11 SYVN1 PPP1R9A EZR KIAA0586
RHNO1 CALB1 LIN37 EPO LY6L TMEM191C TUBGCP5 IRS2 RPS19 CIART IL17D MYO1A GABRB1 LRRC36 SLCO2B1 IAPP SLC47A1 PPARGC1A FLT3LG MANSC4 SYF2 GBF1 PUS1 DLK1 DVL3
PNRC1 GABRA1 CRABP1 MOK HTR1B ZBTB47 OR2A12 BBC3 INHA PTOV1 TM7SF2 CNBD1 PITPNM3 RPN1 PMS2 ADRA2A PROM2 UTS2 AKAP10 ABI3 VAV1 SDS ARF1 HBE1 KCTD15
EMP3 ACOT12 TRPM2 LCNL1 SPMIP1 CNR2 MED10 ZDHHC16 TMEM43 PHF24 DNAI1 CYP2B6 PLPPR2 OVCH2 SBK2 STRBP MTA1 BCL11A RPUSD2 PPME1 S1PR5 NECAP2 OR52E4 SMIM22 SIX3
IFI35 KCTD8 C19orf85 FNDC8 TMEM123 NIPSNAP3B HID1 GAS2L1 FGF8 SACK1D CREB5 METRN SPARCL1 C5orf58 TMEM196 SMOX IQCN TEKTIP1 CCNT2 PCOLCE SNAP91 PWWP2B ST8SIA3 PLPPR4 TTLL9
NOL3 GSTT4 CACNG5 ADRA1A EIF4EBP1 PGBDF ZFAND4 RDH5 UCMA FZD9 HIF3A BLOC1S5 VEGFC PCNX3 GAS2L3 CFAP70 TRAF3IP3 PRR4 HHAT ZNF317 FBXO15 SERPINE3 FKBP2 OSBPL2 MPZL3
ZNF841 ETNK1 CCDC158 STAU1 IGSF23 ADAMTS9 FABP5 FMNL1 SEMA4F SLC38A1 NFKBIE GTF2E2 TBC1D3L ZNF70 OAT CCDC83 LRRC51 NEIL1 TRIM7 REP15 VSTM1 PEX14 RCAN1 ELP5 PRSS54
AGA PRX RHOXF2B LPA IL6R CRYGS PTGDS RRAD FAM13C MEIKIN ANKFN1 RTRAF IRF2BPL TSPYL6 SUPT20HL1 DCAF13 PMCH KLHL11 EFCAB9 ZNG1C CMTM6 LRRC7 MXD4 CA4 DRC10
TFAP2A ERFL DHDDS DDIT3 BICDL2 SLC1A2 C17orf107 MST1R CD36 CLIP4 DNAH9 BTN3A3 GLS UBTD1 ARMCX6 H2AC4 SPACA5 CHRNA4 LRRD1 PCDHGA5 CPTP SERPINF2 GOLGA8A HTR1E SLC39A5
GPANK1 TMC8 GIP LIX1 MTPN CDCA8 BTBD18 LRRC63 LHX5 DRICH1 TENT2 SLC27A4 SEC22B PNMA6A KLF4 TNS2 SORCS2 ZC3HC1 LDB3 ANO3 MED18 LRRC26 DNAAF3 OR52N2 GAS1
HAPSTR2 GYS2 UBR2 NRP2 ACAP3 TMEM74B RFC4 CFAP299 LRP3 SELPLG RAB9B DENND6B CYP2C19 ATG4A NAP1L5 USB1 MYOM1 C11orf87 PDE6A PPM1D CYP27B1 FXYD3 CPXM1 ZGLP1 TEK
MSANTD5 PDE4D RHOV CD96 CCK C14orf39 DHH CALCR ENTPD3 TMEM229B EPOP GNA13 AMIGO1 BATF3 FLT4 IL18 CCNB1IP1 PNRC2 CD5 MEIS1 IL17REL SPAG17 MYRIP PCDHGA8 MALRD1
PCDHGB1 ADCK5 PPP1R3D SLC5A5 RPS8 SLC49A4 MIF USP50 WDR48 TMEM200B VSTM2L SMIM45 BCL7B ZER1 SBSPON SCN7A DNAJB9 ACKR3 MYO7A ANKRD65 GREB1L SLC22A1 NKX3-1 KLK14
